Set: K562_Alendronate sodium trihydrate_1µM_24h
Species: Homo sapiens
Database: Harmonizome dataset Sci-Plex Drug Perturbation Signatures
Description: Alendronate sodium trihydrate 1µM perturbation in K562 cell line at 24h timepoint (Sci-Plex)
Set type: drug perturbation
Association: gene-drug perturbation associations by differential expression of gene following drug perturbation
Measurement: gene expression by RNA-seq

Increased expression (500):
ANK3, SLC6A6, TBC1D5, XPO1, CBFA2T3, ARID4B, CNST, ZEB2, ATG5, SIK3, TAOK3, HP1BP3, UBE3C, CALU, ZFAND3, MUSK, NMU, SMIM44, SRPK1, SRRM2, HBG2, EEF2, NLRP1, MBNL1, MTDH,
TUBA1B, ATRX, LRCH3, RPS3, ST6GAL1, IGF2BP1, GRB2, PRKDC, NUCB1, CHCHD3, MAML2, HBG1, OSBP, CHD4, DHX9, ITGB1, MPHOSPH9, PRAME, TFRC, ZNF106, PDIA6, IQGAP1, SFSWAP, SCFD2, GMDS,
PKP4, TNPO3, CCT8, ANAPC5, GTF2IRD1, PRDX5, SON, ATP5F1B, HSP90AB1, DIDO1, DNAJC11, FLNA, SMARCC1, PHGDH, MYO3B, RANBP2, KAT6B, CPED1, RNF19A, STAU2, USP15, GPHN, HERC4, ATP5MC3, UBAP2,
SPTBN1, RABEP1, AQR, PPARGC1B, PI4KA, PPIG, PHIP, FARS2, ESRRB, NARS2, KHDRBS1, NUP214, MTR, NUP155, MSH3, EIF3E, BCAT1, KRT18, NCAPG2, URB1, GPBP1L1, SEC31A, FAM193A, PLEKHA5, ANKRD11,
CDKAL1, RHOBTB3, UBE2L3, XPR1, TULP4, KIF5B, PCMT1, RAB3GAP2, ADAMTS3, PHTF2, IPO9, XRCC6, WDR70, SERBP1, GFOD1, ACTN4, PEAK1, NOL8, UBE2E3, NSD1, NONO, RPS6KA3, ARIH2, AHCTF1, SRP72,
RNGTT, SPOP, BCOR, RLF, FARSB, FOXK2, LIMD1, SLC25A21, AKAP10, AGPAT3, TMEM267, RHAG, UNC13D, EIF3I, ACSL4, MACO1, ATAD3A, BCCIP, AFDN, DDI2, OSBPL8, EIF4G3, CHML, PIEZO1, RPS5,
ATG10, THRB, INTS8, EEFSEC, MARCHF8, SAP130, SERPINB6, MTREX, TMEM41A, EXOC6, PTBP2, FAM222B, RPL14, BLM, VPS54, ENOSF1, CALR, JUND, IBTK, MLXIP, MRPL4, RPL15, DKC1, ANTXR2, CBFB,
POTEF, WTAP, CAP1, STXBP5, AKIRIN1, REV3L, PSMD4, LDLR, SMURF2, INSIG1, NCOA4, CAPZA1, CRLF3, EIF4E, DAZAP1, PTP4A2, ACTG1, SMC5, DDX6, GPATCH2L, TRRAP, ATL3, ST3GAL2, ATP6V0B, NOC2L,
EIF5B, VPS41, PHKB, NUP153, ARID2, ADGRB3, EHD2, FASN, ARHGAP24, RAB7A, WDR43, ARL6IP6, NFE2, SLC25A12, ZNF398, MND1, GNB1, CPEB4, SSR2, OLA1, ELOVL6, RPS21, ATF7IP2, CDK5RAP2, ZFC3H1,
RHEB, SRFBP1, NDUFA1, H1-10, ETNK1, SMC4, RNF114, UBE4A, SPCS3, DEK, WDR37, MDH2, ARHGAP35, PPP3CA, MAD1L1, SELENOI, LRIF1, HNRNPR, TMEM168, ACACA, ELAPOR2, HIPK2, PCED1B, CMSS1, ULK4,
SLC39A7, ZNF655, ANKRD12, MPV17, GSPT1, COX6A1, TSLIG1, RAD54L, MINDY3, HADHA, STIP1, DIAPH1, CLYBL, RPLP2, CLIC1, TUSC3, CDC123, DCAKD, TCF12, NUP107, DGCR2, PPIB, EIF4G2, ABI2, LARP1B,
ZNF346, BSG, ST7L, DENND4A, RIOK3, NUP160, EXOC4, PAAF1, DSG2, ABCB8, PRMT3, USP9X, NAP1L1, RICTOR, ETV1, CCNK, RBBP6, UGGT2, CNOT4, INO80, USP14, NCOA6, ATP1A4, CDK17, PRRC2B,
VIM, H3-3B, TRIM25, LARS2, GMEB1, NCAPD3, POLDIP3, SFXN1, UTP14C, TCF3, CDH12, NUP62, UQCC1, DNAJC16, UBA6, B3GALNT2, TAF8, PRP4K, SRPK2, ENTPD5, TTL, RSF1, AK3, TAPT1, ALKBH5,
SF3B1, ATP1B3, PPA2, PTBP1, TAF1, TSC22D2, SUZ12, WDR73, ILF3, SPIRE1, CREB3L2, PTEN, ZNF445, RPLP0, RNF2, LOC112694756, RPL6, THOC2, CEP57, COMMD1, TBCD, TRIM65, H1-2, CTSC, CEPT1,
NFATC2IP, EIF4B, SMYD3, ARFIP1, SCAND3, DFFA, RPL23, TGFBR3, KIF21A, HNRNPC, NDUFS5, KATNBL1, LSR, PPP4R3B, SERINC1, GALK2, CALN1, AP1S2, RNFT2, TMOD3, HMGB1, ZMYM4, LASP1, PDCD11, SFXN2,
ARIH1, ATAD2B, CCT5, CTDSPL, HYOU1, NIPA1, PPP1R9B, TNRC6A, HMGA1, MDN1, HNRNPD, CTSD, WT1, RSRC1, TTC27, IP6K1, PDLIM1, KEAP1, RNF34, HOMER1, UBE2D3, ILKAP, SMAD3, DOCK8, PSMA5,
GMPS, PMEPA1, DDX56, DNAH8, DCAF10, FAM120A, RSL1D1, BRK1, INTS4, KIAA1958, RABL6, CTPS2, SLC20A1, TRIM44, SASH1, SLC25A17, SPPL2A, DCAF7, HSPD1, TRIB3, CAVIN1, ARPC5L, MCAM, CLSTN1, TRIM28,
PRKAG1, PLEKHM2, ESYT2, DDX10, MED24, LUC7L2, PLEKHJ1, WDR59, MACC1, COPS3, B4GALT1, RTN3, PARD3, FNBP1, PDSS2, C6orf89, MKRN2, IKBKB, SERTAD2, RTN4, FAM120B, NUP88, GOLM2, DARS1, CERT1,
NASP, ADCY8, RPL37, ASXL1, IQSEC1, HPS5, ITM2B, KIF13B, RAB8B, R3HDM1, SF3B2, RUFY2, YIPF5, SMC6, FAM20B, KYAT1, RPSA, C5orf22, TAX1BP1, PRPF40A, AP2A1, PTDSS1, DROSHA, ZNF589, HNRNPU,
VPS28, H2AC6, PARK7, TFDP2, DCUN1D1, ZNF37A, ABCC5, LMTK2, SMARCA5, SEPTIN7, ARLN, WDR12, RBM28, CNOT10, CCDC125, DDX3X, PURA, STIL, CHTF8, MAN1A1, SKIC3, PHACTR2, RACK1, NBAS, EIF4A3

Decreased expression (500):
PRKCA, ZFPM2, MACF1, PRKCB, FBXL13, JMJD1C, AGAP1, RERE, MARCHF3, MKI67, NSMCE2, FBXL20, RABGAP1L, EPB41, MTHFD1L, DNAJC1, MYO1D, MAST2, SCAI, FAF1, ASH1L, JARID2, NFAT5, PPP6R2, SEMA4B,
BBX, ELOVL5, UBTF, BRAF, METTL15, KDM5B, FDPS, RELN, MED13L, USP6NL, ELP4, CENPF, CCDC91, BMP2K, ARHGAP11B, SCN9A, PRKAA1, ANK1, PHF20, FANCI, TRIM24, UCK2, SYNJ2, CCDC88A, PDXK,
MYO18B, EIF2B3, CCNY, USP32, RPL37A, FYCO1, DOCK11, PCSK6, PHACTR4, GAB2, COMMD10, TRAPPC9, BACH2, UBN2, WDR26, ERBIN, FOXP1, ZMYND8, LMBR1, CUX1, RBM14-RBM4, UBR2, ZRANB2, RBM15, CDC14A,
MARCHF6, CFH, LIMS1, SLC7A11, ZNF292, CTBP2, LTBP1, DIAPH3, CDK13, CNTNAP2, ARB2A, HS2ST1, EPS15, HLCS, TMEM245, SSBP2, WNK1, ASAP1, SLC38A2, VPS13C, KDM2A, RPL30, ZKSCAN1, P4HB, RPS14,
VPS13D, PKM, RORA, TET3, NAP1L4, ANO10, FN1, NEDD4L, COPB1, P4HA1, BAZ1A, RIPOR3, SUPT3H, PICALM, MICU1, ARHGAP21, TBC1D22A, SSR1, KMT2A, RUSC2, SLC25A2, MAP7, PLEC, FASTKD1, LRP10,
ZCCHC7, IARS1, COG5, DNAJC6, TMOD1, ARID1A, BRCA2, ROCK2, KDM4B, TRPS1, ANKRD27, UBE2R2, GDNF, MED12, TNRC18, TNIK, CKAP5, HDAC8, SLC1A5, MIER1, AP3B1, CEP295, AP1G1, DNAJB6, DLGAP3,
RC3H2, KNTC1, PEX14, BLVRB, MAPK8, BMPR1A, NIBAN1, ITGA5, SNX6, POLA1, PACSIN2, SND1, CD2AP, EGFL7, ARHGAP15, PLCL1, NUP210, EFCAB14, NOL4L, SMCHD1, VPS72, FTH1, INTS7, EZR, CDC27,
CR1L, FNDC3A, PLAGL1, HCFC1, RHD, TNRC6B, SQLE, DIP2A, BIN3, TBL1XR1, TMC6, STAU1, SMC1A, SIPA1L1, TNFAIP8, FGF13, CLASP1, NFIA, RPAP2, PRELID2, HS3ST3A1, ABHD5, PDE4D, FUBP3, KMT2C,
HPRT1, SAMD4A, IL40, TET2, NOL10, MMS22L, UBA52, HDAC2, RFC2, DCAF6, C1orf159, TM9SF3, PRPF38B, GALNT1, AK1, AGFG1, LRP12, VPS45, GPC5, GBE1, FYN, PTBP3, OGT, DNMT3B, RASSF3,
SFPQ, MAP4K4, DDX39B, SRSF4, AGPAT4, USP49, SOX6, PIGU, HBE1, VMP1, LRRFIP2, SOS2, PDE8A, TGOLN2, EIF4G1, LNPK, AAK1, RNF217, KIF13A, CCDC6, ARL5A, PDXDC1, UQCRC2, QTMAN, ABCA7,
PPP1R12B, FOXM1, KEL, PAN3, HBA2, STX12, MSN, CD58, NCAM2, RTF2, LRRC8B, ATP11A, FLNB, LAPTM4B, CENPC, FANCC, AOPEP, FUT8, MEF2C, MED27, MAP3K14, SMAP2, ZFYVE28, NFYC, RUFY1,
PPIL2, SGMS1, KRIT1, RNF24, MRPS18B, NSMAF, SERINC5, FZR1, CERS6, PLOD1, REPS1, SULF2, CACUL1, ERC2, CMTM4, COPB2, XRN1, RPS15, RAD21, PGPEP1, DDX39A, RNF149, ZC3H4, DMD, FRYL,
ARMH3, RPS18, ATXN2, ELP6, TMEM165, SLC25A42, SLC9A1, PPM1H, MAP4, RHBDD2, HPS1, CSNK1D, SLC2A3, MZT2A, ADAM10, TSEN15, ATP2B1, KANTR, ASPH, AVL9, AKR1B10, GRID1, CDR2, AHNAK, ITFG2,
TRIM37, DMXL2, GDA, UBE2O, WDR20, SDCCAG8, PRKAR1B, AKAP11, HDHD3, MARK4, SUCLG2, F8, SORCS1, BRIP1, MAP3K4, BLTP3B, PTK2B, COXFA4, PPP1R21, DSCAM, CDC42BPA, PLCD1, GLYR1, FOXO3, TSC22D4,
SLC12A9, WWC2, MIPOL1, TTF2, NFX1, EPC2, CEP85L, SETX, NIPSNAP2, CARD8, IARS2, PDPK1, ATP9B, CLCN7, FAM178B, METAP1, PIK3CA, TBL1X, GTF3C2, UBE3A, FAM78A, EXOC6B, RPS17, WDR7, PGK1,
RAB3GAP1, ZDHHC14, ERCC3, SCAF4, LRP5, CHST11, PRC1, TBL2, CDK19, CHD9, EML4, NPRL3, SEC24A, HSPA5, KYNU, LONP1, EVL, BRD10, UPF1, DPP7, PARG, SEC11A, NT5C2, ZNF721, TIMM23,
HECTD4, SLC11A2, MTCL2, TMEM50A, FAR1, YTHDF3, TBCA, AMFR, CHPT1, TAF11, PTPRB, COX5B, KIF14, EEF1D, EFR3A, RARS2, CENPN, CPOX, NR6A1, AHCYL2, SELENOO, SQSTM1, COPA, SSH1, KPNA2,
NDUFS4, NFIB, NCOA7, SNAPC4, SLC19A1, SF3A2, SEMA3A, CMC4, ZCCHC17, SS18, MIB1, SLC7A1, NUMB, ZNF407, TOM1L1, DENND1A, FBXL2, PLEKHA4, TRAF3, AUH, MAP3K3, WDR62, PTER, SYNCRIP, SPG7,
SRGN, NELFB, GGT7, PCDHB16, FRMD8, STIM1, ERCC8, MCM4, TOP1, PBRM1, RIC8B, ABCC1, PTPN12, GARRE1, PPP2R5E, DSTYK, DNAJC10, HIP1, BRIX1, VKORC1, DLG1, DPH5, PPIP5K2, ESR1, TBCE,
ECE1, ZNF175, MYO6, UGDH, SIRT2, AFF4, CDC25C, CFAP161, SLC30A5, MECP2, FAF2, TXNRD2, ALDH5A1, PTPN1, TENT2, YEATS2, PUM3, RNF144A, SBF2, MYO16, ERC1, GAPVD1, TATDN1, ADNP, USP37
